Gene list: CPC014 A549 24H-s2004-10.0
Species: Homo sapiens
Database: Enrichr library LINCS L1000 Chem Pert
Set type: genes differentially expressed after treatment with a drug or compound
Resource: https://clue.io/

Up-regulated or higher (87):
- ACOX3 (acyl-CoA oxidase 3, pristanoyl)
- ADAMTS7 (ADAM metallopeptidase with thrombospondin type 1 motif 7)
- APBA1 (amyloid beta precursor protein binding family A member 1)
- AQP1 (aquaporin 1 (Colton blood group))
- ARHGAP11A (Rho GTPase activating protein 11A)
- ARID1A (AT-rich interaction domain 1A)
- ASMTL (acetylserotonin O-methyltransferase like)
- ATXN10 (ataxin 10)
- ATXN2L (ataxin 2 like)
- BAIAP2 (BAR/IMD domain containing adaptor protein 2)
- BAP1 (BRCA1 associated deubiquitinase 1)
- BMP15 (bone morphogenetic protein 15)
- C11orf71 (chromosome 11 open reading frame 71)
- C1orf35 (chromosome 1 open reading frame 35)
- C1orf54 (chromosome 1 open reading frame 54)
- CAV1 (caveolin 1)
- CAV2 (caveolin 2)
- CCDC59 (coiled-coil domain containing 59)
- CCKBR (cholecystokinin B receptor)
- CCL25 (C-C motif chemokine ligand 25)
- CCNA2 (cyclin A2)
- CCP110 (centriolar coiled-coil protein 110)
- CD44 (CD44 molecule (IN blood group))
- CDK13 (cyclin dependent kinase 13)
- CKB (creatine kinase B)
- COCH (cochlin)
- COPZ2 (coat protein complex I subunit zeta 2)
- CPN2 (carboxypeptidase N subunit 2)
- CRISP1 (cysteine rich secretory protein 1)
- CST8 (cystatin 8)
- CXCR3 (C-X-C motif chemokine receptor 3)
- CXCR4 (C-X-C motif chemokine receptor 4)
- CYP4A11 (cytochrome P450 family 4 subfamily A member 11)
- CYP51A1 (cytochrome P450 family 51 subfamily A member 1)
- DBH (dopamine beta-hydroxylase)
- DHRS12 (dehydrogenase/reductase 12)
- DNAAF2 (dynein axonemal assembly factor 2)
- DR1 (down-regulator of transcription 1)
- DSN1 (DSN1 component of MIS12 kinetochore complex)
- ECH1 (enoyl-CoA hydratase 1)
- EGFR (epidermal growth factor receptor)
- EHD2 (EH domain containing 2)
- ELK1 (ETS transcription factor ELK1)
- ETV2 (ETS variant transcription factor 2)
- FAM149B1 (family with sequence similarity 149 member B1)
- GCFC2 (GC-rich sequence DNA-binding factor 2)
- GOLGA1 (golgin A1)
- HERC6 (HECT and RLD domain containing E3 ubiquitin protein ligase family member 6)
- HFE (homeostatic iron regulator)
- HNF4G (hepatocyte nuclear factor 4 gamma)
- HNRNPL (heterogeneous nuclear ribonucleoprotein L)
- HOMER2 (homer scaffold protein 2)
- HTR5A (5-hydroxytryptamine receptor 5A)
- IGHA1 (immunoglobulin heavy constant alpha 1)
- KIF18B (kinesin family member 18B)
- LHFPL6 (LHFPL tetraspan subfamily member 6)
- MAP3K4 (mitogen-activated protein kinase kinase kinase 4)
- MPC2 (mitochondrial pyruvate carrier 2)
- MPIG6B (megakaryocyte and platelet inhibitory receptor G6b)
- NABP1 (nucleic acid binding protein 1)
- NQO2 (N-ribosyldihydronicotinamide:quinone dehydrogenase 2)
- OGFRL1 (opioid growth factor receptor like 1)
- PAGR1 (PAXIP1 associated glutamate rich protein 1)
- PDS5A (PDS5 cohesin associated factor A)
- PKP3 (plakophilin 3)
- PLSCR2 (phospholipid scramblase 2)
- PLSCR3 (phospholipid scramblase 3)
- PLXDC1 (plexin domain containing 1)
- POU5F1P4 (POU class 5 homeobox 1 pseudogene 4)
- PPIL2 (peptidylprolyl isomerase like 2)
- PPP1R17 (protein phosphatase 1 regulatory subunit 17)
- PPP6R1 (protein phosphatase 6 regulatory subunit 1)
- PRCP (prolylcarboxypeptidase)
- PTPRO (protein tyrosine phosphatase receptor type O)
- RAB3GAP2 (RAB3 GTPase activating non-catalytic protein subunit 2)
- SLC17A7 (solute carrier family 17 member 7)
- SLC29A1 (solute carrier family 29 member 1 (Augustine blood group))
- SORBS3 (sorbin and SH3 domain containing 3)
- STUB1 (STIP1 homology and U-box containing protein 1)
- TBC1D9B (TBC1 domain family member 9B)
- TLCD3A (TLC domain containing 3A)
- TRIM13 (tripartite motif containing 13)
- UBR5 (ubiquitin protein ligase E3 component n-recognin 5)
- UBTD1 (ubiquitin domain containing 1)
- UTP14A (UTP14A small subunit processome component)
- UTP25 (UTP25 small subunit processome component)
- WSB1 (WD repeat and SOCS box containing 1)

Down-regulated or lower (87):
AASDHPPT, ACTN4, ACTR5, ACVR1, ADCY1, ADRA1A, AIMP2, AKAP13, ALDH6A1, ANK2, ANKRD12, ARAP2, ASCL1, ASMT, ATF4, ATP2A3, ATP6V1D, ATP8B2, ATP9A, AURKA, B3GALT1, BCLAF1, BECN1, BGN, CALHM2,
CASKIN2, CBLB, CCDC25, CCL5, CD63, CD81, CDHR1, CDK10, CDY1, CEP135, CHD3, CHL1, CHRNA4, CLN3, CRB1, CRISP3, CROCCP3, CYP1A1, DDX19A, DGKA, DIAPH1, DICER1, DNAJC4, DNTTIP2, DSP,
ECEL1, EHD1, EHMT1, EIF1AX, ELK4, EML3, EP300, FGFR2, GAR1, GLOD4, GNPDA1, HFE, JMJD6, JMJD7, LAMB4, LST1, MAP4K4, NPR2, NRAS, PIGB, PMAIP1, PMM2, POP4, PUS7L, PYY,
RFX5, SATB1, SGF29, SLC35F2, STAMBP, STX1A, TMEM258, TOP2A, UBE2J1, USP14, VAT1, WDR83OS
